Pargyline
Homo sapiens, Enrichr library LINCS L1000 Chem Pert Consensus Sigs

Set type: genes differentially expressed after treatment with a drug or compound
Resource: https://maayanlab.cloud/sigcom-lincs/#/Download

Up-regulated or higher (246):
A2M, ABLIM1, ACTA2, AGT, AK4, AKR1D1, ALB, ALCAM, ALDH1A3, ALDH4A1, ALDH8A1, ANOS1, ANXA1, ANXA2, ANXA3, APOA1, APOD, AQP1, AQP3, AQP4, AQP9, ARHGAP32, ATAD2, AZGP1, BAALC,
BBOX1, BCL11B, C3, C9, CALML5, CANX, CAV1, CBFB, CCNA2, CCT2, CD14, CD59, CD74, CD83, CD93, CDH2, CDH3, CEACAM6, CEMIP, CHI3L2, CLDN1, CNN3, CNP, COG7, COL5A1,
COPS7A, CRIP2, CSRP2, CSTA, CTSH, CX3CR1, CXCL10, CXCL9, CYP1A1, DAZAP2, DDX21, DKK1, DLST, DNAJA3, DRC9, EIF2S3, EIF5, ELOVL5, ETNPPL, F3, FABP7, FAM171A1, FCER1G, FCN1, FERMT2,
FGF1, FMO3, FMR1, FOXA1, FPGS, FPR1, GABRP, GBP1, GDI2, GINS1, GLUD2, GNAS, GNB1, GNMT, GPI, GPRC5A, GSTA1, GZMB, HACD1, HACD3, HBB, HLA-DRA, HLF, HPD, HSP90AA1,
HYAL1, ID2, IDO1, IFI27, IFI44, IFI44L, IFIT1, IFIT2, IL1RAP, IL1RN, ISG15, ITIH3, ITM2A, KAZN, KIF14, KLF2, KMO, KRT13, KRT14, KRT17, KRT23, KRT5, KRT6A, KRT6B, KRT7,
KRT81, LAMP3, LECT2, LTF, LYZ, MAFB, MAMLD1, MBL2, MCM10, MELK, MNDA, MREG, MYO1B, NAB1, NCOA4, NDC1, NDFIP1, NEBL, NFIB, NKX2-2, NPEPL1, NRN1, OAS2, OAS3, OLFML2A,
OXA1L, OXTR, PADI2, PAH, PAICS, PALMD, PDAP1, PDE4B, PDE8B, PEA15, PEBP1, PEG3, PGAM1, PIP, PKM, PLAC8, PLEKHB1, PMP2, PODXL, POLE3, PPA1, PRKCH, PRMT1, PRPF19, PRPS1,
PRSS21, PTGER4, RAD23B, RBMS1, RCAN1, RDX, RGCC, RPA2, RPP38, RPP40, S100A10, S100A12, S100A2, S100A8, S100A9, S100B, S100P, SAA4, SAMHD1, SCML1, SELL, SEPHS1, SERBP1, SERPINA1, SERPINA3,
SERPINA7, SERPINB2, SERPINC1, SERPINF1, SERPINF2, SERPINI1, SET, SHTN1, SLC25A15, SLC31A2, SLC6A14, SMAD1, SMARCA1, SMC1A, SOX11, SPARC, SPARCL1, SPATS2L, SPDL1, SPRR1B, SPTAN1, SPTBN1, STXBP2, SYBU, TACSTD2,
TAGLN2, TBC1D31, TF, TFAP2C, TIMM22, TIMP3, TLK2, TNC, TNFAIP6, TNFSF10, TPM4, TRIM29, TTK, TUBB, UBE2G2, USP13, USP18, VTCN1, YTHDF1, ZNF512B, ZW10

Down-regulated or lower (246):
IER5, TST, PRDX2, SIK1, QPCT, PFKM, PLCL2, NDRG1, MOXD1, LAMP5, MXI1, STEAP1B, GJA1, COLEC12, ISYNA1, ASNS, LRRC17, TTC39A, AOC1, IL1R1, FOXF1, MLPH, CBS, ST3GAL5, SLC67A1,
CTSA, HOXB6, SLURP1, CCNG2, PELI1, HS2ST1, PAEP, ANK2, CD22, NR2F6, SLC30A1, RPS4Y1, COL2A1, RAB25, CSTB, SMTN, UPP1, FTH1, SESN1, LGALS4, PDE10A, ASS1, CLIP2, VPREB3, IL1R2,
NRCAM, JMJD6, UFM1, REX1BD, ANKRD11, PTK2B, EPS8L3, MMP2, FKBP9, HSPA6, WDR7, MDK, MAP7, MYO1D, LTBP1, CASP10, RAP2B, REG1A, ADAM28, FBLN1, EPHB6, PYCARD, SCG5, AGR2, CFH,
PAPSS1, ATP2A3, CTBP2, SMYD3, WLS, CD55, PRKAR2B, SULT1C2, TNFRSF17, TP53I3, GULP1, PDGFRA, HBD, YPEL5, WIPI1, ZDHHC13, KLF10, GALC, SLC7A8, SFRP1, DDX3Y, TDP2, TRAPPC6A, JAG1, CDH17,
DUSP5, SAMSN1, ITGA4, PAM, FRMD4B, ALOX5, PID1, TRIB3, FAM117A, MINK1, CALB1, JCHAIN, BTK, EEF1A2, MKNK2, CHAC1, DPP4, PTX3, SNCA, SELENBP1, ITSN2, MBOAT7, TFPI2, SRPX, CEACAM7,
SCNN1A, DHRS11, TMEM158, AMDHD2, PPA2, CYBA, STC1, ABCG1, PCSK5, MINPP1, TNNT1, BLVRB, CUTA, IPO13, ATP2B1, SNAI2, COL4A3, CYTIP, SERPINE2, CD40, CLDN3, TPP1, SST, CPM, CA12,
DMAC2L, MEP1A, SRGN, PDE9A, PIR, DUSP11, CD46, CDK5RAP3, CTSZ, HES1, RND3, PLXNC1, MME, JAM3, PAPSS2, AMIGO2, TXNIP, KDM5D, PPIC, INSIG1, HMOX1, F2RL1, IFNGR1, CD244, HEPH,
EXT1, MUC13, SLC35D2, TCF21, DSG1, GREM1, SMPD1, BMP2, ACADVL, XPO7, PDIA4, PIM1, TSPAN12, SLC16A5, NID2, MZB1, SH3BGRL3, ATP6V0D1, DHRS9, TBX3, ANKRD27, LXN, MFAP2, GAS6, PTP4A3,
KLF5, DACH1, HYOU1, PLXNB2, GUCA2A, ID1, ITM2C, BPGM, TFF3, ANXA4, TM4SF20, PDZRN3, AP2A2, GALNT11, VNN1, SPINK1, ERAP2, GDF15, NFE2, STUB1, UROS, LTB, SEL1L3, HS3ST2, NEU1,
NARF, BANK1, AMOTL2, SLC26A3, KRT20, SNAP23, EIF1AY, TSPAN8, CDKN1A, LY96, SPINT1, ABCC4, MECOM, TMEM131, SLC26A2, POU2AF1, ZMYND8, PDCD4, NAV3, CLIC5, SLC20A1
